Organism: Homo sapiens
Source: Harmonizome dataset Carcinogenome Chemical Perturbation Carcinogenicity Signatures
Set type: small molecule perturbation
Association: gene-small molecule perturbation associations by differential expression of gene following small molecule perturbation
Measurement: gene expression by L1000 assay

Increased expression (7):
GATA3, ST3GAL5, PPARG, MAP2K5, NUCB2, FCGBP, IKBKB

Decreased expression (8):
PLIN2, MRPS2, WASHC4, DNAJB1, SLC5A6, S100P, ANAPC2, TBC1D31

Set: CRCGN015_HEPG2_48H:L06
n-phenyl-p-phenylenediamine.hcl 10.98 um perturbation at 48 h in HEPG2 (Carcinogenome)
